Gene list: MRGPRX3 knockdown 96h A375
Species: Homo sapiens
Database: Enrichr library L1000 Kinase and GPCR Perturbations
Set type: genes differentially expressed after knockdown, knockout, mutation or overexpression of the named gene
Resource: https://clue.io/

Up-regulated or higher (300):
AAGAB, ACAT2, ACR, ACSL4, ACTR5, ADAM10, ADCY9, ADCYAP1R1, AFDN, AGRP, AIMP1, AKT2, ANKMY1, AP3B1, APCS, APEX1, ARHGDIA, ARHGEF15, ARHGEF38, ASTN1, ATXN7L3B, ATXN8OS, AXIN1, BAG1, BAIAP2L2,
BLTP2, BTBD8, C22orf31, CACNA1E, CAMKK2, CANX, CAPRIN1, CARD10, CBFA2T3, CBY1, CCDC106, CCDC59, CD244, CDADC1, CDH4, CDON, CEBPB, CELF1, CEMIP, CENPB, CEP290, CEP63, CEP68, CHD7, CHRNA1,
CHRNE, CNNM2, CRHR2, CTAGE1, CTDSPL, CTNND2, CUEDC1, CUL7, DAZAP2, DCAF4, DCXR, DDX52, DET1, DIS3, DLK1, DNAJC15, DOC2A, DRC3, DROSHA, DTNA, DTNB, DYNC1LI1, E2F3, EBLN2, ECE1,
EDC3, EEF1AKMT2, EIF1AX, EIF3A, EIF4EBP2, ENGASE, ENTPD7, ESPL1, ETAA1, EXOC5, FAM124B, FAM153A, FAM182B, FBP2, FBXL12, FGF22, FN3K, FOXL1, FOXN2, FRMPD1, FTH1, GART, GDF11, GDI2, GIT2,
GMEB1, GON4L, GOSR1, GPHN, GPR3, GPR50, GPT, GPX5, GRIA1, GRK6, GRPEL1, GTF3C5, GUCA1A, HDC, HELLS, HILPDA, HLCS, HOXA7, HPS6, HUWE1, HYDIN, IFNA14, IQCK, IVD, JAK2,
JHY, JRKL, KBTBD11, KCNA4, KCNH2, KCNJ10, KCNQ3, KCTD20, KDM5C, KDSR, KEL, KIR2DS3, KIT, KLF7, KLHL9, KNTC1, KRT33A, KRT75, KRT84, LHCGR, LIMK2, LMTK2, LOC79999, LOXL3, LRIG2,
LRP1B, LZTS1, MAGI2, MAP1A, MAP7D3, MAPK1, MAPK4, MAPK7, MCPH1, ME2, MED28, MELTF, MGC2752, MID1, MKRN3, MLST8, MRM3, MRNIP, MRPL46, MTG1, MTNR1B, MUC7, MYC, MYL4, MYO1B,
MYO9B, NBR2, NDE1, NDUFS7, NF1, NFE2, NFYA, NKTR, NOC2L, NOL9, NPRL3, NUP188, NUP205, NYX, OPN1SW, OPRL1, OR1F2P, OVOL1, OXLD1, PA2G4, PACC1, PC, PEX7, PGAP2, PGLYRP4,
PGPEP1, PGS1, PHEX, PHKA2, PKN2, PLA2G10, POFUT2, POLD2, POU3F3, PPARG, PREP, PROSER1, PSMD5, PSME3, PSTPIP1, PTGES2, PTMA, PWP1, PYGM, RAPSN, RBPMS, RCVRN, RFC2, RGS12, RHOH,
RIMBP2, ROCK1, RORC, RPA4, RPL23AP53, RPS24, RRAGC, RREB1, RRH, RRP7A, RUSC2, RUVBL2, RXFP3, S1PR2, SAG, SCAP, SCN8A, SERPINA1, SEZ6L, SHH, SIGLEC5, SIK1, SNAPC4, SNRNP35, SNX5,
SOHLH2, SPMAP2, SSTR1, STAM, SUGP1, SYNM, TAF12, TAL1, TAP2, TAS2R16, TBKBP1, TBL3, TBX5, TCTN3, TF, THRA, TMCO6, TMEM39B, TNFRSF8, TNNI3K, TOB2, TOPORS, TPSAB1, TRBC2, TREML2,
TTLL1, TTLL4, TTLL5, TUBGCP2, TUBGCP4, ULK2, ULK4, UPF1, USP2, VAV2, VIPR1, VPS13D, VPS33B, VPS50, WDR12, WRAP53, WRAP73, ZC3H14, ZCCHC4, ZNF137P, ZNF202, ZNF573, ZNF696, ZNF839, ZSWIM1

Down-regulated or lower (300):
STYXL1, TIMCC, RNH1, TVP23B, MYH14, RUNX2, MRC2, CYCS, FLT3LG, ATP4A, SMG7, HTR7P1, RALGDS, ZBP1, IFI16, VPS54, SSH3, MAP1LC3C, OSBPL10, UBE3A, IST1, RBP3, CDC5L, PRR14L, NKX6-1,
KLHDC10, MAP2K4, CYLC1, CLEC1A, GLI1, EPB41L5, PIGK, CTSL, BCL9, EMC3, RPS6KB1, APPBP2, EXOG, FAM66D, SMPD1, CLSTN1, WAPL, SUPT7L, PSMD2, DR1, FKBP15, CCDC170, MR1, NCAPD3, TAOK2,
CALCB, ACADVL, HERC3, HLA-C, DAAM1, PITPNA, TNFRSF11B, MRPL49, ARAP1, MGST2, CHMP5, TM9SF2, TMEM259, DDX47, ZNF646, ZZEF1, ANKRA2, AAAS, DEGS1, CCDC85B, ANK1, ANXA2, ZSWIM8, TEDAR, OGFR,
BIN2, CEP112, TCP11, KDM8, DSG2, BICD2, FYCO1, RPS18, PLEKHA8P1, C1QB, HLA-E, CDR2L, CDK2AP1, PTCH1, DPH5, PDE4D, RFPL2, OCLM, IL4R, GATAD1, LHX3, LRP10, PPP2R5B, KLHDC2, BET1,
SCUBE3, BCL7B, TIMM10B, PPP4R4, HDAC7, SIGLEC8, RPL7A, SREBF2, PNPLA2, DENND4C, SLC6A2, ZBTB14, FIS1, ESRP2, CAND2, CEPT1, DGCR5, RDH8, UTY, TUBA1A, TFE3, SNTB2, ELOVL1, FAM149B1, CMPK1,
CLASP1, SATB1, DDX19A, DNM1, AKAP6, S100A13, HPCAL4, CCND3, CHMP1A, CFAP70, TOMM20, VPS45, TMED9, ITGB5, GIPC1, RAB4B, PIDD1, VAMP4, MAN2B1, GNPDA1, ABCA2, CCNJL, MAN1A2, SLC11A1, ABI2,
SDK2, REEP5, HMGB1, ADGRG6, RPL37, MAPK1IP1L, OR10C1, TTLL3, HHIPL2, IL21, RPL41, MLPH, BICRAL, KMT2D, GUCY1B2, ERVMER34-1, LFNG, KIAA1654, PIK3CA, RORA, SH3TC2, ASCC2, TGFB1, TIMP4, MBD2,
KRT37, KLF17P1, GHRH, PPP5C, ROM1, GABARAPL3, ZNF480, FOXE1, SUPT5H, THAP3, MAPK8IP3, H1-1, SLC12A4, FRS2, IL11, LOC100129648, ATP5F1C, STX12, PHF1, TMEM50A, RECK, FOLR2, TMEM214, CTSA, N4BP2L1,
ZNF586, BCOR, COG2, SNRPD3, BTD, PRKCA, SENP5, ADGRF1, GPR19, RRAGA, YIPF4, DNAJB12, NKIRAS2, COL14A1, EDEM2, VAMP2, AAK1, NR1H3, IP6K1, RIMS3, MOXD1, AIF1, PKD1P1, FAM186A, DSTYK,
CLEC11A, TSR2, JMJD6, GOLGA2P5, ARID4B, NDUFS1, RPL30, DEAF1, KCNIP2, KLHL7, CLCC1, TIMP1, CBLN1, ANK2, VTI1B, UBFD1, PHB2, AASS, NUDT13, PGRMC1, KCNJ13, ALKBH4, KLF12, ADGRE2, POLR2K,
TREH, LZTS3, GNG11, MYG1, PKD2L1, CRISPLD2, STUB1, TM9SF3, RPL32, CCT5, ARL8B, GNAI2, TUBD1, PRRX1, MCF2L, CUL3, PHKG2, EPHB4, STX11, ACRV1, LMX1B, BPNT2, ELP6, TMEM106C, MINDY2,
NDUFAF5, LEF1, TIMELESS, SRPRA, NQO1, FOXN3-AS2, TECPR2, MTERF1, RCE1, FAM168A, SLC35F6, HLA-B, HHAT, IFNGR2, GNAS, LRRFIP2, F7, ACAD10, LATS1, PRAF2, KLRK1, WDTC1, DVL3, KCNJ9, PEX3
